Organism: Homo sapiens
Source: Harmonizome dataset Tahoe Therapeutics Tahoe 100M Perturbation Atlas
Set type: drug perturbation
Association: gene-drug perturbation associations by differential expression of gene following drug perturbation
Measurement: gene expression by RNA-seq

Increased expression (100):
AKAP12, TPT1, ZC3HAV1, PLOD2, VMP1, ITGA2, IFIT2, HILPDA, CALD1, RPS12, TOP2A, ASPH, TIMP3, HYCC1, CD44, FAM13A, GOLM2, MAF, MKI67, CALM2, PITPNC1, DSCAM, RAB1A, PRRC2C, PYGL,
MBNL1, KPNA4, INHBA, SYNE2, NFE2L1, TFPI, DCBLD2, UACA, RIGI, WSB1, NUCKS1, LOC102724023, PPP1R15A, FAM162A, ITGB3BP, ERRFI1, CLU, PTPRD, POFUT4, RACK1, YWHAE, RPL11, ZSWIM6, H3-3B, RHEB,
RPS2, SMC5, HNRNPU, HLA-B, H1-4, CCNT2, PHF3, BNIP3, BZW1, LRRFIP1, ZNF841, IFIT3, PPIB, RPL37A, DOCK5, TAF4B, CTNND1, MAP4K4, HSP90B1, PDIA4, TM4SF1, SMURF2, GPBP1, ELL2, PRELID2,
CDC5L, ADAMTS6, PCBP3, B2M, S100A10, PDIA6, BTG1, KDELR2, AKAP9, FHIP1A, SPATS2, HMGA2, TMEM39A, ETS1, H1-2, PMAIP1, SETD5, CEP350, EIF4B, RIMS2, HNRNPLL, RSL1D1, BOD1L1, GFPT1, RAB7A

Decreased expression (100):
FTL, COL6A3, TMSB10, GAPDH, FN1, PKM, CXCL8, PABPC1, LOC112694756, RPLP1, AHNAK, SBF2, POTEF, TPM4, SLC7A11, CALR, NDRG1, RPL35A, ACTN4, TXNRD1, RNF216, FNDC3B, YBX1, FTH1, HSPA9,
EIF4G2, ZCCHC7, CBX3, TNS3, AHR, NF1, EEF2, SDK1, P4HB, ZFAND3, VIM, SEMA5A, RPL19, PTMA, PHLDA1, MAP1B, ZBTB20, TNNC1, TRIO, CALU, SYT1, PDE4D, HIBADH, ANKRD11, KPNB1,
RPL13A, IGFBP5, AVL9, RTN4, IGF2, EDIL3, SEPTIN7, TIMP1, MDM2, SIPA1L1, IGFBP3, ADAM9, AP3B1, CARD16, RNF213, HUWE1, RPL28, ZMYND8, LPP, COL5A1, POM121C, PCDHB16, LYPD6B, N4BP2L2, SEC31A,
CKAP4, TNFRSF10B, HDLBP, YWHAZ, TCF12, LMAN1, PTPRJ, UBA52, AGAP1, TNRC18, RPS19, NIBAN2, RPS16, MAML2, DPYD, USP34, GNAS, TENM3, QSER1, TBL1XR1, ATP5F1B, FLNA, WNK1, SLC38A2, PRR16

Set: Azithromycin (hydrate)_H4
Azithromycin (hydrate) perturbation in H4 cell line (Tahoe Therapeutics)
